Organism: Homo sapiens
Source: Harmonizome dataset Tahoe Therapeutics Tahoe 100M Perturbation Atlas
Set type: drug perturbation
Association: gene-drug perturbation associations by differential expression of gene following drug perturbation
Measurement: gene expression by RNA-seq

Increased expression (100):
PTMA, NPM1, RPS12, TM4SF1, ARHGAP21, CALR, RPS3, TPT1, HSP90AA1, HMGA2, EIF3A, CALM2, RPS8, MKI67, HSP90AB1, RPLP2, RPL37A, RPL38, RPS27A, ADAMTS6, RPL26, ADM, TUBA1B, GBE1, RPL12,
MDM2, RPL23, MYH9, RPS17, FLNA, EIF5B, KCNMA1, HNRNPA2B1, RPS6, TUBB4B, DNAJC5, HERC4, RAB13, CKAP2, ASPM, CENPE, SRRM2, RPL11, TMSB4X, TMSB10, NAV2, ZBTB38, EIF1, LMO7, NAP1L1,
RPL36, ANP32B, RPL31, RPL13A, RPL37, LUC7L3, TXNRD1, RPL19, RPL7A, RPL5, AKAP9, CSGALNACT1, LMNA, ZC3H13, PDCD5, SP100, CENPF, LRBA, RPS24, SET, DOCK5, SCLT1, RPL17-C18orf32, EIF2S2, HSPA8,
ILF3, STC2, RASA3, NCKAP5, ANTXR2, RPL3, TPX2, H2AZ1, ARHGAP22, IGF1R, HIPK2, RPS19, RPL21, SAMD4A, OR51B5, UBC, PARP14, SMC4, FRMPD4, SON, FNBP4, TBCA, RPL9, RBBP6, YWHAE

Decreased expression (100):
- FN1 (fibronectin 1)
- GAPDH (glyceraldehyde-3-phosphate dehydrogenase)
- MMAB (metabolism of cobalamin associated B)
- COL6A3 (collagen type VI alpha 3 chain)
- SERPINE1 (serpin family E member 1)
- NDRG1 (N-myc downstream regulated 1)
- FNDC3B (fibronectin type III domain containing 3B)
- ERO1A (endoplasmic reticulum oxidoreductase 1 alpha)
- NALF1 (NALCN channel auxiliary factor 1)
- B2M (beta-2-microglobulin)
- PABPC1 (poly(A) binding protein cytoplasmic 1)
- P4HB (prolyl 4-hydroxylase subunit beta)
- MYO10 (myosin X)
- COL1A2 (collagen type I alpha 2 chain)
- ADGRB3 (adhesion G protein-coupled receptor B3)
- SPARC (secreted protein acidic and cysteine rich)
- SOD2 (superoxide dismutase 2)
- LDHA (lactate dehydrogenase A)
- PLOD2 (procollagen-lysine,2-oxoglutarate 5-dioxygenase 2)
- EMP1 (epithelial membrane protein 1)
- INHBA (inhibin subunit beta A)
- STC1 (stanniocalcin 1)
- CD44 (CD44 molecule (IN blood group))
- ELL2 (elongation factor for RNA polymerase II 2)
- COL6A1 (collagen type VI alpha 1 chain)
- FTL (ferritin light chain)
- UACA (uveal autoantigen with coiled-coil domains and ankyrin repeats)
- AKAP12 (A-kinase anchoring protein 12)
- COL1A1 (collagen type I alpha 1 chain)
- OXR1 (oxidation resistance 1)
- CALD1 (caldesmon 1)
- ATP13A3 (ATPase 13A3)
- PHLDA1 (pleckstrin homology like domain family A member 1)
- LIMS1 (LIM zinc finger domain containing 1)
- NAV1 (neuron navigator 1)
- TGFBI (transforming growth factor beta induced)
- TIMP2 (TIMP metallopeptidase inhibitor 2)
- PKM (pyruvate kinase M1/2)
- MAP4K4 (mitogen-activated protein kinase kinase kinase kinase 4)
- PDIA3 (protein disulfide isomerase family A member 3)
- MMP1 (matrix metallopeptidase 1)
- REV3L (REV3 like, DNA directed polymerase zeta catalytic subunit)
- MARCKS (myristoylated alanine rich protein kinase C substrate)
- LOX (lysyl oxidase)
- ITGB1 (integrin subunit beta 1)
- LOXL2 (lysyl oxidase like 2)
- POTEF (POTE ankyrin domain family member F)
- FAM13A (family with sequence similarity 13 member A)
- MED13L (mediator complex subunit 13L)
- COL6A2 (collagen type VI alpha 2 chain)
- NAMPT (nicotinamide phosphoribosyltransferase)
- RBPJ (recombination signal binding protein for immunoglobulin kappa J region)
- VIM (vimentin)
- ADAM9 (ADAM metallopeptidase domain 9)
- P4HA1 (prolyl 4-hydroxylase subunit alpha 1)
- EGFR (epidermal growth factor receptor)
- TFPI (tissue factor pathway inhibitor)
- CAV1 (caveolin 1)
- COL5A2 (collagen type V alpha 2 chain)
- TIMP1 (TIMP metallopeptidase inhibitor 1)
- LOC112694756 (uncharaterized LOC112694756)
- FTH1 (ferritin heavy chain 1)
- SLC2A3 (solute carrier family 2 member 3)
- UBR5 (ubiquitin protein ligase E3 component n-recognin 5)
- ETS1 (ETS proto-oncogene 1, transcription factor)
- SETD5 (SET domain containing 5)
- SGIP1 (SH3GL interacting endocytic adaptor 1)
- PDE8A (phosphodiesterase 8A)
- JARID2 (jumonji and AT-rich interaction domain containing 2)
- ABI3BP (ABI family member 3 binding protein)
- RNF145 (ring finger protein 145)
- ADAMTS12 (ADAM metallopeptidase with thrombospondin type 1 motif 12)
- UBA6 (ubiquitin like modifier activating enzyme 6)
- PNRC1 (proline rich nuclear receptor coactivator 1)
- ZFP36L1 (ZFP36 like 1 zinc finger CCCH-type)
- RICTOR (RPTOR independent companion of MTOR complex 2)
- RUNX1 (RUNX family transcription factor 1)
- MYOF (myoferlin)
- LAMC1 (laminin subunit gamma 1)
- SPAG9 (sperm associated antigen 9)
- PDE4D (phosphodiesterase 4D)
- PDE3A (phosphodiesterase 3A)
- SEPTIN11 (septin 11)
- PICALM (phosphatidylinositol binding clathrin assembly protein)
- CLTC (clathrin heavy chain)
- RTN4 (reticulon 4)
- HSPA5 (heat shock protein family A (Hsp70) member 5)
- ARIH1 (ariadne RBR E3 ubiquitin protein ligase 1)
- HELZ (helicase with zinc finger)
- CD59 (CD59 molecule (CD59 blood group))
- ASPH (aspartate beta-hydroxylase)
- GLIS3 (GLIS family zinc finger 3)
- COPA (coat protein complex I subunit alpha)
- HILPDA (hypoxia inducible lipid droplet associated)
- NFAT5 (nuclear factor of activated T cells 5)
- LMAN1 (lectin, mannose binding 1)
- PFN1 (profilin 1)
- EGR1 (early growth response 1)
- USP3 (ubiquitin specific peptidase 3)
- MT2A (metallothionein 2A)

Set: Docetaxel (Trihydrate)_hTERT-HPNE
Docetaxel (Trihydrate) perturbation in hTERT-HPNE cell line (Tahoe Therapeutics)
